# Dnmt3l (DataSet_11_328)

Organism: Mus musculus
Source: KnockTF
Method: differential expression after knockdown or knockout of a transcription factor or cofactor; direction is not given

Most changed genes, in the source's order (200):
H2-T27, Gdap10, Kcnj14, Tmem217, Ntf3, Omp, Lrrc3b, Rgs8, Rpph1, Lbx2, Krt18, Cyp11b1, Gm5592, I730030J21Rik, Rlbp1, Nipal4, Hs3st5, Gm2030, Chl1, Nfe2, Vax2, Ccr8, Mcpt2, Cma1, Syna,
Krt84, Gpa33, Gimap5, Fbp1, Mcoln3, Slc6a3, Tlx1, Il13, Sit1, 4930474N09Rik, S100a9, Eid3, Ces2e, Gpr35, Krt8, Xist, Bcl2a1d, Hbq1a, Tnmd, Krt36, Or10ad1, Trim58, Klkb1, Tmprss3, 4932435O22Rik,
Shisa3, Gm5934, Ssxb10, Tns4, Mylk2, Krt73, Nodal, Kir3dl2, Glyat, Bglap2, Apol7b, Pou3f2, Clrn1, F830016B08Rik, Fgf12, Capn9, Nr0b2, 6030440G07Rik, Dach1, Ccl6, Sult1c2, Nkx2-5, Cd207, Lhx4, Ankrd34c,
Drd5, Matn3, Slfn10, Gria1, Sntg1, Kcnh8, Fnd3c2, Vrtn, Gpc5, Cyp1a1, Rtn4r, Adora3, Crhbp, BC147527, 4930563E18Rik, Cdk15, 4930543E12Rik, Klk11, Anxa13, Akr1c12, Gm266, Gm12409, Gm16287, Tmsb15a, Cdh16,
Pou3f3, Ramp1, Oprd1, Mageb16-ps1, L1td1, Slc17a3, Pom121l2, Slc5a8, Fxyd2, Cnih3, Fn3k, Gm10413, Mbd3l2, Slc32a1, Or7d12-ps1, Xkr4, Esrrb, Htr5b, Spata31e3, Mug2, Apol7e, Alpk2, Lrrc7, Ehf, Epha6,
Bmx, Mep1a, Plg, Alx1, Aqp6, Ccdc42, Klk1b24, Gm5, Stfa1, Trh, Mospd4, D630010B17Rik, Krt25, Kcne2, 2310069B03Rik, Gm3985, Vmn2r44, Bmp15, B130006D01Rik, Zic1, Gpr141, Pde6a, Kcna4, Samd3, Pitx3,
Clic6, A830018L16Rik, Dlx1as, Ankrd33b, Dpp6, Cd200r3, Timd2, Ccdc89, Psg29, Mrgprb1, S1pr4, Uts2r, Gm15408, Gm2012, Ncam2, Kcnc1, Prok2, Vmn1r45, Pou2af1, Ccl5, Gnal, Ttll2, Pitx1, Chgb, Gpx2,
Gm20199, Grin2a, St8sia3, Fam199x, Srms, Ccl8, Ccdc116, Phyhipl, Psg23, Dmp1, Btla, Gpr179, Sim2, Lhfpl3, Glt28d2, Gsdma, Synpr, Tmem215, Dct, Krt79, Serpina3b, Chst4, C1ql2, Cyp2b10, Cyp4b1
